GSE162892 4 V 5 ISOX HUMAN
Homo sapiens, Enrichr library RummaGEO DrugPerturbations 2025

Study: GSE162892
Set type: genes differentially expressed after treatment with a drug or compound
Resource: https://rummageo.com/

Up-regulated or higher (1528):
AAAS, AADAT, AARS2, ABCB7, ABCB8, ABCC5, ABCC6, ABHD3, ABITRAM, ABL2, ABRACL, ABT1, ACAD9, ACAP3, ACIN1, ACOT13, ACSBG1, ACSF3, ACSL3, ACTBL2, ACTL6A, ACTN2, ACVR2B, ACY1, ADA,
ADAM19, ADAM21, ADARB2, ADCK5, ADGRA3, ADGRF4, ADGRG6, ADPGK, ADPRH, AFAP1L1, AFAP1L2, AFMID, AGAP3, AGAP5, AGPS, AHCY, AK2, AKAP1, ALDH16A1, ALG12, ALG3, ALG6, ALG8, ALPL, ALPP,
ALS2CL, ALYREF, AMMECR1, ANAPC1, ANAPC2, ANAPC4, ANGPTL1, ANKRD1, ANKRD18B, ANO4, ANO5, ANP32B, AP1G2, APAF1, APBB2, APBB3, APLP2, APMAP, AQP3, ARAP3, ARFGAP1, ARHGAP19, ARHGAP30, ARHGAP42, ARHGEF1,
ARHGEF16, ARID1A, ARID1B, ARID3A, ARID3B, ARL5B, ARMH4, ARTN, ASB12, ASB2, ASCC1, ASF1B, ASIC1, ASPM, ASXL1, ASZ1, ATAD2, ATAD3A, ATG16L1, ATG16L2, ATG4A, ATIC, ATM, ATP13A5, ATP1B3,
ATP5MC2, ATP6V0A4, ATP6V1G1, ATP7A, ATPSCKMT, ATXN2L, AURKAIP1, AURKB, AUTS2, B3GNT7, B4GALNT3, BAIAP2L1, BATF3, BAZ1B, BAZ2A, BCAT2, BCCIP, BCKDHA, BCL2, BCL2L12, BCL3, BFAR, BHLHE40, BICDL2, BIN3,
BIRC7, BLM, BMF, BMP1, BMP8B, BOD1, BORA, BRCA1, BRD8, BRI3BP, BRMS1L, BRPF3, BUB1, BUB1B, BUB1B-PAK6, BUD23, C11orf21, C18orf54, C1orf159, C21orf58, C2orf78, C3orf52, C5orf15, C6orf141, CADM1,
CALCA, CAND1, CAPN13, CAPRIN1, CARD10, CARS1, CASP6, CBX3, CC2D1B, CCDC137, CCDC14, CCDC15, CCDC150, CCDC152, CCDC180, CCDC186, CCDC57, CCDC59, CCDC66, CCDC71, CCDC77, CCDC85A, CCDC88A, CCM2, CCNA2,
CCNB1, CCNE1, CCNF, CCNJL, CCNL2, CCNT2, CCT3, CD2AP, CD79B, CDC20, CDC23, CDC25A, CDC34, CDC42BPG, CDC45, CDC5L, CDC6, CDCA2, CDCA5, CDCA8, CDH19, CDHR1, CDK1, CDK11A, CDK18,
CDK2, CDK5, CDK5RAP1, CDK8, CDKL5, CDT1, CEACAM21, CELSR3, CENPE, CENPF, CENPK, CENPM, CENPO, CENPU, CENPVL1, CENPVL2, CEP128, CEP131, CEP152, CEP164, CEP250, CEP41, CEP43, CEP44, CEP63,
CEP95, CEP97, CEPT1, CER1, CFAP161, CFDP1, CGB8, CHAC1, CHAC2, CHAF1A, CHD1, CHD4, CHD7, CHEK1, CHMP4C, CHST6, CHTF18, CHTOP, CHURC1-FNTB, CIP2A, CKAP2, CKS2, CLASP1, CLASP2, CLCN5,
CLDN12, CLDN14, CLDN23, CLDND1, CLEC18A, CLN6, CLPB, CLSPN, CLSTN2, CLTCL1, CMTM5, CNDP2, CNMD, CNOT10, CNOT11, CNOT6, CNPY2, CNTN6, CNTRL, COASY, COCH, COG2, COG4, COIL, COL11A1,
COL11A2, COL20A1, COL2A1, COL7A1, COL9A2, COLGALT1, COMMD10, COQ5, COQ8B, CORO7-PAM16, COX7A1, CPAP, CPM, CPSF1, CPSF3, CPSF6, CPSF7, CREB3L4, CREB5, CROCC, CRYM, CSMD2, CSNK2A2, CSRNP1, CST1,
CST2, CTCF, CTNND1, CTSW, CTSZ, CTTNBP2, CUBN, CUL1, CUX1, CWC27, CXCL14, CXXC1, CXXC4, CXXC5, CYBA, CYP19A1, CYTH4, DAAM2, DAGLA, DARS2, DBF4B, DBNDD1, DCLRE1A, DCPS, DDI2,
DDIAS, DDOST, DDX11, DDX18, DDX27, DDX39A, DDX3Y, DDX42, DDX49, DDX50, DEF8, DEMA1, DEPDC1, DEPDC1B, DEPP1, DGKE, DGLUCY, DHDDS, DHFR, DHH, DHPS, DHRS3, DHX34, DIABLO, DICER1,
DKC1, DLGAP5, DMAC2, DMRTA1, DMTF1, DMTN, DNAAF2, DNAAF5, DNAH5, DNAJC1, DNAJC14, DNMT1, DNMT3B, DNTTIP1, DOCK9, DPH3, DPH5, DPP6, DPY19L3, DRC4, DROSHA, DSCC1, DSN1, DTL, DTX1,
DTYMK, DUS1L, DUSP10, DUT, DYNC1LI2, EBI3, EBLN2, EDC3, EDEM3, EFCAB11, EFCAB14, EFR3A, EHD4, EIF1AY, EIF2AK3, EIF2B2, EIF2B5, EIF3J, EIF4A1, EIF4H, ELAPOR2, ELFN2, ELP2, ELP5, EMB,
EMC1, EME1, ENOSF1, ENTPD6, ENTPD7, EP400, EPHB6, EPOR, ERAP2, ERBB3, ERCC3, ERCC8, ERH, ERI2, ERP44, ERRFI1, ERVMER34-1, ESCO2, ESPL1, ESRP1, ETNK1, ETS1, ETS2, EVI2A, EXO1,
EXOC2, EXOSC10, EXTL1, EYS, EZH2, F11R, F13A1, FAM111B, FAM184B, FAM222B, FAM89A, FAM90A11, FAM90A24, FAM9A, FANCA, FANCD2, FANCI, FANCL, FANCM, FARSA, FASTKD1, FASTKD4, FBH1, FBXL5, FBXO5,
FBXW8, FCRLA, FEN1, FERRY3, FEZF1, FGD3, FGF13, FGFR3, FGFR4, FHIP1B, FIGN, FIRRM, FIZ1, FKBP10, FKBP15, FKBP4, FKBP5, FKBP7, FLAD1, FLOT1, FLRT1, FLT4, FMNL3, FNDC3A, FNDC3B,
FOCAD, FOLH1, FOLR2, FOXA3, FOXD2, FOXP4, FOXRED1, FRA10AC1, FRMD6, FRYL, FXR1, FXYD3, FZD8, G0S2, G2E3, GABBR1, GADD45B, GALE, GALK2, GALNT15, GALNT2, GALP, GANAB, GANC, GART,
GAS7, GASK1B, GATB, GBGT1, GCN1, GCNT1, GDNF, GEN1, GFM2, GGA2, GGT1, GINS1, GINS2, GINS4, GIPR, GJA1, GLT8D1, GLYCTK, GMNN, GMPPA, GMPPB, GNG13, GOLGA6L1, GOLPH3, GPANK1,
GPAT2, GPATCH2L, GPC6, GPCPD1, GPR108, GPR171, GPR18, GPRC5C, GPRIN1, GPSM3, GPT2, GRAMD1A, GRHL2, GRIK5, GRIP2, GRK3, GSDMB, GSTA1, GSTZ1, GTF2H2C, GTF2H4, GTF3C3, GTF3C5, GTPBP2, GTPBP3,
GTSE1, GUF1, GXYLT1, H1-2, H2AC6, H2BC21, HAS2, HAUS1, HAUS3, HAUS8, HBEGF, HCFC1R1, HDAC1, HDAC2, HDHD5, HELB, HELLS, HEMK1, HES4, HEY1, HEYL, HIC2, HIKESHI, HIPK2, HIRIP3,
HIVEP1, HJURP, HLA-A, HLA-C, HLA-F, HLCS, HM13, HMBOX1, HMGB1, HMGN5, HMGXB3, HMMR, HNRNPA1, HNRNPA2B1, HNRNPA3, HNRNPC, HNRNPD, HNRNPF, HNRNPH1, HNRNPH3, HNRNPM, HNRNPU, HNRNPUL1, HOOK2, HOPX,
HPS4, HPS5, HRC, HROB, HSD17B6, HSP90B1, HSPA1A, HSPA5, HSPA8, HSPD1, HSPE1, HTATIP2, HTATSF1, HYAL2, ICA1, ICOS, IFNAR2, IGF1R, IGF2BP1, IGSF11, IL11, ILF2, ILF3, INAFM2, INCENP,
INHBE, INO80E, INPP5F, INPPL1, INSC, INTS2, INTS4, IP6K3, IPO7, IQCB1, IQCJ-SCHIP1, IQGAP3, IRX4, ITGAV, ITGB3, ITGB3BP, ITGB5, ITIH6, ITM2A, IVL, IWS1, JMJD1C, JMJD6, JPT2, KCNH1,
KCNK5, KCNS1, KCNS3, KDM1A, KDM1B, KDM4C, KDM5D, KDM6B, KEAP1, KHDRBS2, KHDRBS3, KHNYN, KHSRP, KIAA0040, KIAA0586, KIF11, KIF14, KIF15, KIF18A, KIF18B, KIF20A, KIF20B, KIF21B, KIF22, KIF24,
KIF26A, KIF2C, KIF4A, KIFC1, KIRREL1, KISS1, KLF10, KLHL17, KLHL2, KLHL8, KLK6, KLRC2, KLRG1, KLRG2, KNSTRN, KNTC1, KPNA2, KREMEN2, KYAT3, L1CAM, LAMA4, LARP4, LARP7, LARS1, LARS2,
LBR, LCOR, LCORL, LDAH, LEF1, LEFTY2, LENG8, LGALS9, LHX1, LHX2, LHX4, LIG4, LIMD1, LIMK2, LIN28B, LIN9, LLGL2, LMBR1L, LMCD1, LMNB1, LMNB2, LOXL4, LPAR4, LRATD1, LRP6,
LRRC1, LRRC15, LRRC40, LRRC8A, LRRCC1, LSM4, LTBP4, LTN1, LYPLA1, M6PR, MAD2L1, MAFK, MAGEL2, MAGOHB, MAML2, MANEA, MAP3K11, MAP3K21, MAP3K4, MAP4K4, MAPK6, MAPRE1, MARS2, MASTL, MAT2B,
MATN4, MBD1, MBL2, MBOAT1, MCEE, MCM10, MCM3, MCM4, MCM5, MCM7, MCM8, MCM9, MCPH1, MCRS1, MDC1, MDH1, MED15, MEF2D, MELK, MELTF, METTL13, METTL15, METTL17, METTL23, METTL25,
METTL4, MFNG, MGME1, MIA, MICAL2, MICALL2, MINDY2, MINDY3, MINPP1, MIPOL1, MIS12, MIS18BP1, MITD1, MIX23, MLH1, MLLT10, MLXIP, MMP15, MMS19, MND1, MOGS, MON1A, MORC2, MOV10, MPDU1,
MPHOSPH10, MPHOSPH8, MPHOSPH9, MPST, MRE11, MRPL1, MRPL24, MRPL37, MRPL40, MRPL53, MRPS27, MRPS31, MRPS9, MRRF, MRS2, MSH5, MSH6, MTBP, MTF2, MTFR2, MTIF2, MTOR, MTR, MTREX, MTRF1,
MUSTN1, MUTYH, MXD1, MXD3, MYB, MYC, MYH14, MYLK2, MYO10, MYO18A, MYO19, MYRF, N4BP2L2, NAALAD2, NAGK, NAP1L2, NAPSA, NASP, NAT10, NAT8, NAT9, NAV1, NBAS, NCAPD2, NCAPG,
NCAPG2, NCAPH, NCBP1, NCBP3, NDC1, NDUFB11, NEDD4, NEK2, NEK8, NELFCD, NELFE, NEMP1, NES, NFATC1, NFATC2, NFE2L3, NFKBIZ, NFXL1, NGFR, NIPSNAP1, NKAIN4, NLGN4Y, NLRP4, NME6, NME7,
NMRK1, NMT1, NOC2L, NOL4L, NOL8, NOLC1, NONO, NOP56, NOP58, NOSTRIN, NOX4, NPAP1, NPIPB13, NPIPB2, NPIPB3, NPIPB4, NPPB, NPPC, NR2F6, NRARP, NRG1, NRM, NRN1, NRP2, NSUN5,
NT5DC1, NTHL1, NUBP2, NUDC, NUDT2, NUDT21, NUDT4B, NUDT5, NUP107, NUP155, NUP205, NUP214, NUP37, NUP43, NUP54, NUP58, NUP62, NUP85, NUP88, NUP98, NUSAP1, NVL, OARD1, OBSCN, OCLN,
ODAPH, OIP5, OLFM1, OLFML2A, OLIG1, OMA1, ONECUT3, OPCML, OR10AD1, OR2I1, OR2L13, OR2W3, ORMDL2, OSBPL5, OSTF1, OSTM1, OTULIN, P2RX7, P2RY1, P4HB, PABPC1, PABPC1L, PACSIN2, PAFAH2, PAICS,
PALLD, PAPLN, PAPOLA, PAPSS1, PAQR4, PARP1, PARPBP, PAXIP1, PBX2, PCDHA10, PCDHA6, PCDHA7, PCDHA9, PCDHB15, PCDHB5, PCDHGB4, PCDHGB7, PCED1A, PCLAF, PCLO, PCNA, PCNT, PCOLCE2, PCTP, PCYOX1L,
PDCD11, PDCD2L, PDHA1, PDRG1, PDXDC1, PFAS, PFDN1, PFDN6, PFKFB4, PGGHG, PHF19, PHKA2, PHRF1, PID1, PIF1, PIGA, PIGS, PIK3R5, PIK3R6, PINX1, PIP4K2A, PITRM1, PKD1, PKMYT1, PKN2,
PLAGL2, PLBD1, PLPBP, PLS1, PLXNA3, PM20D1, PMP2, PMS1, PNKD, POC1A, POC5, POFUT1, POFUT2, POGLUT2, POLD1, POLE, POLE2, POLGARF, POLK, POLL, POLR1B, POLR2J3, POLR3D, POLR3E, PORCN,
PPCDC, PPFIA3, PPFIBP1, PPIA, PPID, PPIE, PPM1G, PPM1N, PPP1CB, PPP2R2A, PPP2R3B, PPP6R3, PPT1, PPWD1, PRDM1, PRDM7, PRICKLE2, PRICKLE3, PRIM1, PRKAB2, PRKCD, PRKCQ, PRKCSH, PRKCZ, PRKDC,
PRKRA, PROC, PROM2, PROSER1, PRPF19, PRPF38B, PRPF40A, PRPF6, PRR22, PRSS16, PRTG, PSMD4, PTBP3, PTCD3, PTGES2, PTGES3L, PTHLH, PTK7, PTPN6, PTPRA, PUS1, PYCR3, PYDC5, PYGL, PYGM,
QDPR, QNG1, QSOX2, RAB11FIP4, RAB33B, RAB8B, RABGGTA, RABGGTB, RAD51, RAD51AP1, RAD54L, RANBP2, RANGAP1, RASL11B, RASSF3, RASSF4, RB1CC1, RBBP6, RBFA, RBM10, RBM11, RBM14-RBM4, RBM26, RBM27, RBM34,
RBMX, RCC1, RCC2, RCHY1, RCL1, RCOR2, RCOR3, RDH13, RDX, RECQL4, REEP4, REP15, REXO4, RFC2, RFC4, RFC5, RFWD3, RGL3, RHOT2, RIMBP2, RMI2, RNASEH2A, RNASEH2B, RNF121, RNF128,
RNF214, RNPS1, RPA3, RPAP1, RPH3AL, RPL22L1, RPL28, RPL35A, RPP25L, RPS23, RPS4Y1, RPS6KA6, RPS6KB2, RPUSD4, RRM1, RSAD1, RSBN1L, RSPO4, RSPRY1, RTKN2, RTL3, RTTN, RUMY2, RUMY3, RUNX1,
RUNX3, RWDD2B, RXFP3, SACK1H, SAFB, SALL1, SAMD11, SAPCD2, SART3, SASS6, SCAF1, SCARB1, SCHIP1, SCN3B, SEC11A, SEC16A, SEC16B, SEC24C, SELENOK, SEMA3G, SEMA4C, SEPTIN14, SETD9, SEZ6L2, SF3A1,
SF3B1, SFI1, SFPQ, SFT2D1, SFXN1, SFXN2, SGCA, SGO1, SGO2, SH3BGRL, SH3BP1, SH3D19, SH3GL1, SHISA9, SHKBP1, SHLD2, SHTN1, SIGLEC11, SINHCAF, SIPA1L2, SKA1, SKA3, SKIL, SLAMF9, SLC10A7,
SLC22A31, SLC25A10, SLC25A13, SLC25A15, SLC25A26, SLC25A40, SLC26A2, SLC26A6, SLC29A2, SLC30A8, SLC35D1, SLC35D2, SLC35F2, SLC38A3, SLC38A5, SLC39A8, SLC39A9, SLC46A1, SLC5A6, SLC6A12, SLC6A17, SLC8A2, SLFN13, SLITRK2, SMARCA5,
SMARCAD1, SMARCAL1, SMARCC1, SMARCD1, SMC3, SMC4, SMIM1, SMIM31, SMUG1, SNAP23, SNRPA1, SNRPE, SNTG2, SNW1, SNX18, SNX5, SORBS2, SORD, SOST, SOX10, SOX6, SOX8, SPAG5, SPC25, SPINT2,
SPRYD4, SPSB1, SPTB, SPTBN5, SRD5A3, SRP9, SRPK1, SRRD, SRRT, SRSF1, SRSF10, SRSF7, SS18, SSR3, SSRP1, ST20-MTHFS, ST3GAL3, STARD10, STIL, STIP1, STK25, STK26, STOML1, STON1-GTF2A1L, STX3,
STYK1, STYXL1, STYXL2, SUGT1, SUN2, SUPT20H, SUPT3H, SUV39H1, SUV39H2, SYCP2L, SYNGAP1, SYNGR2, SYTL1, SYTL2, TACC3, TADA2A, TAF15, TAF1C, TAF3, TAF4B, TAF9B, TAFA5, TARBP2, TARS2, TASL,
TBC1D3I, TCAF2, TCF7L2, TCFL5, TCOF1, TECR, TEDC2, TELO2, TEP1, TEPSIN, TERT, TET3, TEX19, TEX2, TEX46, TFAM, TFIP11, TGFBR1, TGM4, THADA, THOC1, THOC5, THOC6, THSD8, TIAL1,
TIAM2, TIE1, TIMELESS, TIMM21, TIMM44, TIMMDC1, TIMP4, TIRAP, TJAP1, TLX2, TM9SF4, TMC6, TMED5, TMEM101, TMEM102, TMEM120B, TMEM126B, TMEM141, TMEM144, TMEM167A, TMEM184A, TMEM190, TMEM208, TMEM209, TMEM214,
TMEM245, TMEM256, TMEM258, TMEM278, TMEM51, TMEM63C, TMEM72, TMEM86A, TMEM86B, TMEM92, TMPO, TMSB4Y, TMX1, TMX2, TNFAIP2, TNK2, TNNC1, TNNI2, TNPO3, TNS3, TOM1L1, TOM1L2, TOP1, TOP3A, TOX4,
TP53, TPP2, TPST2, TPX2, TRA2A, TRA2B, TRABD2A, TRAF1, TRAF6, TRAIP, TRAP1, TRAPPC6A, TRIB1, TRIM14, TRIM28, TRIM36, TRIM41, TRIM58, TRIM66, TRIM67, TRIM71, TRIP13, TRMT10A, TRMT13, TRMT2A,
TRMU, TROAP, TRPM2, TRPM8, TRPV4, TSEN54, TSPAN13, TSPAN15, TTC39A, TTF2, TTI1, TTK, TUBD1, TWNK, TXNDC12, TYMS, TYRO3, TYW1, U2SURP, UBA6, UBALD2, UBAP2, UBD, UBE2T, UBE4B,
UBFD1, UBQLN4, UBXN8, UCN2, UGCG, UGT1A1, UGT8, UHRF1, UHRF2, ULBP1, UMAD1, UMPS, UNC13B, UNC5D, USP1, USP40, USP44, USP46, USP9Y, UTP14A, VARS1, VCAN, VIPAS39, VPS33A, VRK1,
VSTM2B, VWA1, VWA2, VWA8, WASHC2A, WDHD1, WDR18, WDR48, WDR74, WIPF3, WRAP53, WWP2, XIRP2, XPO1, XPO5, XRCC2, XRCC4, XRCC5, YEATS2, YIPF2, YIPF6, YTHDC1, YTHDF1, YTHDF2, YTHDF3,
YWHAG, ZBTB10, ZBTB32, ZBTB38, ZC3H18, ZC3H4, ZCCHC17, ZCCHC7, ZCCHC8, ZDHHC11, ZDHHC12, ZFAND1, ZFAND2B, ZFY, ZFYVE16, ZGRF1, ZMYM5, ZMYND8, ZNF121, ZNF146, ZNF195, ZNF229, ZNF239, ZNF260, ZNF267,
ZNF274, ZNF283, ZNF285, ZNF300, ZNF444, ZNF496, ZNF518A, ZNF528, ZNF559, ZNF578, ZNF608, ZNF609, ZNF677, ZNF697, ZNF70, ZNF700, ZNF736, ZNF75A, ZNF814, ZNF83, ZNF841, ZNF85, ZNF880, ZNG1C, ZP4,
ZRANB3, ZSWIM4, ZWINT

Down-regulated or lower (1217):
MS4A8, TUB, ZNF623, HLA-E, GAREM2, ZNF665, CDC42BPA, UNKL, TFAP2A, STS, TFEB, MAFG, TXNRD3, PI4K2A, TMX4, ZNF703, DDR2, DCLK1, NDN, DYNC1I1, SMARCA2, NPDC1, NCAM2, OLFML1, COL6A5,
NPY2R, ASB9, GNL1, TUBG2, SLC40A1, EVI5, SIX4, PPFIBP2, TNRC6C, KCNMB3, NUDCD3, CA10, SCRN1, KDM6A, EIF4E3, OTUD5, ZNF512B, ZNF558, TMEM215, CXCL8, RAMP3, PGM2L1, EMILIN1, URGCP, RNF182,
DEXI, ZDHHC1, SPATA46, RAD54L2, TAX1BP3, BEX3, KCNB1, FES, LRRC71, ZNF532, AQP10, APOO, PCYT1B, DKK1, PROX1, FBXO39, MGST3, NTF3, PIANP, FBLN2, ETV5, PRRX2, SLC44A2, CHST7, ADAMTS4,
MXD4, C1orf53, TNFRSF1B, EIF2S3B, DGKD, SYNE3, GOLM2, PDCD7, AMIGO1, DPYSL2, PPP1R3F, C1R, TSPYL1, AHNAK2, ASB13, IAH1, PSMB8, ADAMTS19, FAM20C, ZC3H12C, SOAT2, SSX4, GNB2, ZDHHC24, PRRX1,
GPR143, SUPT20HL1, TRIM37, KLHL29, PRLR, EXOC6B, CASK, TCN2, PRKD2, RALGPS2, KCNA1, SBDS, ECM2, DPF3, IGIP, CES4A, SYTL3, CTPS2, TEAD1, F2RL1, IFIT5, TBC1D2B, ITPRIP, GREM1, MGP,
PAQR7, PCSK1N, UBE2A, HGD, PDXK, DPYSL3, ARHGEF28, RASSF9, GPNMB, IFIT1, ABCA4, CXCL1, ITGBL1, LAMC3, ING3, TUBB2A, C10orf105, PNPLA4, FAM120C, LHFPL1, SPATA6L, HADHB, CACNA1E, SLC35G2, CA2,
GSTA4, ABL1, MAP3K8, GTF2IRD2B, UBA1, IRS2, IGFBP4, CYB561A3, TRAPPC2, EVA1C, VOPP1, MAB21L2, AGMO, BTN2A2, DOP1A, INPP5A, KIAA1549L, RORB, PIGX, MCUR1, ANPEP, XXYLT1, BLVRA, CCN3, LRRFIP2,
TMEM200A, SIRAL2, ACOX1, NKX1-2, STXBP3, COMMD1, FAM8A1, LHFPL2, ARHGEF7, GAS2L1, NF1, GPR21, DNAAF19, ZNF503, NAP1L3, AXIN2, SYAP1, AMFR, ANKRD13C, CDC42SE2, BCAR3, STX1B, OVCH1, CD58, SPTSSB,
HTRA1, CCDC160, TANK, ACADSB, TMBIM4, ALG13, INSYN2B, MAPK7, ZFP3, EMCN, OTOL1, ZP3, CHCHD7, S1PR2, HYDIN, EIF2AK2, GLCE, EIF1AX, NCOA7, CTIF, CTBP1, CPA4, TOB1, DRP2, DNAJC4,
NDP, CLEC1A, TPBG, NHLRC1, COL6A2, ITPR1, POU3F3, SLC25A1, C4A, UROS, BCL2L13, SMAD6, LAMP5, ANXA6, WDR25, ARF3, H6PD, IFNE, POU5F1, ZNF619, BASP1, SOBP, IDH3G, FAM20A, PTPRT,
SIPA1L1, MYRIP, ZNF333, EML1, LGALS3, ZFAND3, NTNG2, LONRF2, ACSL6, RASSF8, NDST4, BEGAIN, APCDD1L, ATOH1, PEAK1, ZCCHC18, NUPR1, LRRC8D, NSDHL, HAS3, EXOC6, ZNF354C, ARHGAP35, SAMD9L, SEL1L3,
OSR1, SHC1, NFATC4, ZEB1, LCN9, PCOLCE, MLIP, SSTR1, OSMR, GRAMD2B, POM121C, CTSS, IER5, FAM3A, CORIN, FEZ2, IFIT3, DST, LECT2, NAIP, RASEF, HDGFL3, NT5C3B, FECH, GLIS1,
ANTXR2, POU6F1, ZCCHC24, ENG, RNF180, HINT3, ZNF518B, MINDY4, TNXB, DNPEP, HSD17B2, PANK2, HECW2, CHRNA6, EDNRA, RPS4X, FAM107B, GAS1, ZNF71, CAMK1, ZNF471, DSTYK, FAT4, SLC71A1, KIT,
ROBO3, PRR32, RNASE1, MFAP4, AOAH, TACR1, CPEB2, PPP2R2B, ARMCX4, ERC2, SEC14L2, KAZN, CRISP1, TP53INP2, MAOB, SMC5, MISP3, CCN4, TMEM203, GSTM2, DCAF4L2, RIPK2, TMEM145, IMPACT, TCF12,
UBE2Q1, ANGPT1, GNAQ, MOB3A, AK3, ALDH9A1, PLEKHM1, GSTM1, MAB21L1, CTNNA1, LAMA4, NADK2, RAB3B, SQOR, GPR161, DOCK1, EMP1, GSTM4, GAS6, ADAMTSL1, CYBRD1, NCOR2, PRPH2, DECR1, NPY1R,
ABCC2, MICOS10-NBL1, RIMS1, RNF112, B3GNT9, TNFAIP1, TMEM248, RAB31, FBXL17, GALNT11, SNTG1, SSX2IP, PABIR1, CCDC71L, PCDHGA9, NR2F1, SLC16A2, B3GALNT1, PIAS1, MCFD2, SLC41A3, PINK1, ARPP21, ADRA1D, FPGS,
RGS5, RNF146, GABRA1, ARL8A, PLA2R1, LZTS1, ARHGAP29, HOMER2, RIPOR2, SLC16A11, SMIM14, GEMIN8, PELI3, GABRE, PRKCA, MMP1, EBF1, F8A3, BEND6, GPR83, RPL9, BTBD6, LIPM, STK32B, TMT1B,
ZNF358, ZNF441, CXCL11, SNED1, KREMEN1, NOTCH3, CNTN4, FLOT2, RAB6A, CENPB, BAIAP2, MAPK9, ABCD3, SPON2, ALDOB, TRIM33, KIAA0513, LMO2, ALDH3A2, TACC1, SYNE1, CD226, PEDS1, FNDC4, AK5,
NBEA, RASA4, SAMD9, GPR3, CAMK2D, PPM1A, SAC3D1, POTEF, KIF1C, SCN2A, AHRR, GNAZ, SSPN, TRPC5OS, ICA1L, COL6A6, SLC22A4, UBE2H, ST6GALNAC5, GCLM, MXRA8, EHF, AGPAT3, NKIRAS1, WHAMM,
NANOGP8, ZIK1, KLHL4, SLC25A23, ZNF275, CLEC2A, OLFML3, CETN2, SDCBP, OSBP2, TMEM98, PCDH9, BEX2, SST, PRKAR1B, BEST1, DPP10, CNGA3, VPS9D1, RAB27B, ACVRL1, NUDT11, MMP19, DSEL, CDK9,
ROBO4, GLRX, TTC28, ZNF791, MRFAP1, DDX3X, GZMA, ARHGAP24, MDK, CROT, COL4A5, LAMA2, IFITM3, DCDC1, HDAC7, NLRP1, NAXE, CLN8, SAP30L, FAIM2, JCAD, UBE2D4, STOM, ZNF136, ANXA13,
FTH1, NMI, PEA15, IFI16, APPBP2, ID4, TNRC18, CDC50B, SUZ12, BTN3A3, PLEKHH2, SGCB, FAM161B, SKI, TESK1, CYP2A7, SOS1, TRIM55, PRDX2, NRXN2, EIF2S3, DGKB, MYLK4, MAP3K6, PURG,
GABRA6, APPL2, TWIST1, IL17RA, NR3C1, PTX3, FAM43A, JAK1, TK2, KCTD12, HLA-DRB3, TIMP2, MOK, DGCR6L, SRMS, JKAMP, TMT1A, CMBL, VSTM2L, RNF212, PQBP1, WNT5A, CLU, PLS3, PIK3C2G,
LURAP1L, C8orf82, FMOD, MBOAT7, PANK1, PSAT1, VAMP2, ALPK2, EPB41L1, CPT1A, SH2D4B, CAVIN2, LMNB2, PDGFRL, CDK16, PLPPR2, TGFBR3, FBXO4, PCDH18, ABCA2, C1S, BOC, PLSCR4, STMP1, DOCK10,
CDK14, LRRC3B, HPS1, CCDC74B, LLGL1, CCNG1, KLF12, SCARF2, EXTL3, ZNF699, COL14A1, JUND, LAMP1, ADGRL1, SLC8B1, ALDH5A1, TSPAN9, SAR1B, CABCOCO1, PMM1, CCDC125, TRPM4, SMIM10L2B, ZFPM1, PIM2,
ITPRIPL2, RCAN2, BMERB1, SAMD5, DRD1, SHFL, TOX, HEG1, BTBD2, DNAJC12, COL6A1, KCNE4, P4HA3, SRPK2, STAMBPL1, PPP3CB, CNTN3, PGAP4, PABPC4L, GRM1, EEF2K, ZSCAN18, LHX8, NHSL2, PTPRQ,
COL21A1, SIX1, PRDM8, CPNE3, ATPAF1, GAP43, ZXDB, POTEE, IFIT2, TEK, NAV3, GPX7, RBM44, ZNF483, CHST2, APBA1, FSCN1, TMEM187, FAM169A, PLXNA2, IFNGR1, PRNP, USP11, CCDC126, AKAP6,
PHETA2, PDIK1L, CELF2, COL3A1, CYP2A6, POM121, CREBL2, NPRL2, MARCKS, TSHZ1, PTGIS, ANO2, ICAM5, FZD7, ZBTB47, SNTB1, TRIM22, SCO2, ATXN7L3B, CNPPD1, TMEM119, ALPK1, HTR7, ADCY5, GYPC,
NELL1, ARL10, TMEM53, TMEM26, KCNK10, CYP1B1, GABRA4, KCNQ5, NCS1, C11orf87, LRP10, ST6GALNAC6, TRIM47, FGL2, PIK3R3, RABGAP1, GABRB2, ARL4D, CD302, C1GALT1C1L, GPD1L, ANKH, ZNRF1, KCNH8, CDC25B,
DOK5, ZNF667, BMP2K, SBF2, TMEM65, CHMP4B, TLR3, CAPN1, DKK3, TLE5, PPP1R26, SLC25A30, ZYG11B, APOL6, ZNF486, PDE4B, IL4R, COL4A6, OTOG, NNMT, TP53TG3F, C4B_2, LPIN2, BARX1, ZFP28,
PUDP, KIRREL3, CEMIP2, EID2B, ABHD17A, HIPK3, OR7D2, NR1D1, ARB2A, BBLN, STK35, SNRK, ALDH2, CLEC14A, ANKRD50, ALAS1, TRIM4, TRAM1, NBPF1, TMEM204, PTPN9, TNMD, LTBP3, COPS8, CFLAR,
ULK2, A2ML1, CDH10, RAB12, BEND7, VEGFB, TTC39B, PRKD3, ZNF33A, CNRIP1, SLC26A7, BBS5, TMOD3, GLT8D2, TUSC3, GRIN3A, ATP9A, TRANK1, MAVS, ITGB2, ANKFY1, SLC20A2, RARA, ZNF449, COL22A1,
SSX4B, OTOF, MAN1C1, ANAPC13, FREM3, CRISPLD2, MVP, GRIPAP1, CD99, SERPINB1, MRI1, PCDH10, KAT2B, SCOC, P3H2, COPRS, CACNB4, MAGED4, TCEAL1, EGFR, PYGO1, DCN, VTI1B, SMG7, ARRDC5,
HIGD1B, HSD3B7, LRP1B, LPAR1, RNF19A, MTERF2, RIN1, CA12, PPARGC1A, TP53INP1, TNFAIP6, GNA11, TNIP3, EBF3, PMP22, RAB11A, SERTAD4, LASP1NB, MAP6, FASN, CD177, TFE3, TBC1D19, DNASE2B, WTIP,
ACSL1, VASN, RHOJ, THRA, RFPL4B, VEGFC, EVI5L, TNFSF12, LDLRAP1, YAP1, CCNYL1, CFAP184, ZNF322, BDH1, FIBIN, NIPAL2, KLHL20, PFN2, CASP4, SPINK5, CDHR3, TMEM121, SH3BP5, LIN7A, KLHL15,
CHCHD2, DNAI1, GATAD2A, CCL2, LHFPL6, CTDSP2, MALL, GLIS2, FGF14, RBM43, AP5B1, MFAP5, AHR, MTARC2, GGT5, SAMHD1, DLX1, MAPK1, LANCL2, USP47, PLPP3, PLD2, APCDD1, CA5B, PRRG1,
IRAG2, DAPK2, CCDC50, SCG2, AMY2B, DOLK, EPM2AIP1, NUDT16, GRIA1, MISO1, H2AB1, COMMD2, SLC35E4, SORCS2, NANOS3, SLC38A6, DDAH1, ZNF44, SDK1, CES2, SERINC1, PTPN20, ENTPD5, SIAH3, CYP51A1,
CDH15, IL1B, NLGN1, CEP295NL, NTSR1, ABCB6, PTPRM, DACH2, SLC7A11, MGAT5B, FREM1, ARHGEF25, TCEAL6, CHST15, EPN2, DPYD, PRR7, TIMP1, POMZP3, ACKR4, ESM1, SHANK2, CALM2, TMEM254, LRRC73,
USP9X, RAP2B, DIPK1A, CD99L2, PGM5, ZFX, NFIB, GUCY1A2, SAV1, ADAMTS2, WSCD2, SLC23A1, PTGER4, SH3BGRL2, ATP8B4, TSSK2, SNX7, C1orf115, APOM, KLHL5, SLC25A12, MSX2, NACC2, RPRD1A, SLC2A9,
PDE3A, COL13A1, PIK3R2, SLC16A6, HEPH, NLRP3, NELL2, RAB9B, JAZF1, RAET1G, NUDT12, BIVM, PKDCC, R3HDM4, SYT12, EEIG2, SEPTIN6, DRICH1, STAT5A, SARM1, GSDMD, ACOT9, CCDC81, PCIF1, CYP2E1,
CHST12, CFAP300, LRCH2, VPS33B, RGPD3, CRIP2, PANX2, RDH14, RNF103, PSMA7, PNMA1, MYCBP2, ZNF25, CDH4, LYRM9, ALDH3A1, SLCO2A1, PPARG, BLCAP, FLRT2, GGTA1, TSPYL4, AKTIP, TSPAN5, SLC46A3,
CLK4, GOLGA8J, CBARP, NEK9, VDAC2, COLEC12, FMN2, CLCC1, ECI2, TSHZ2, SMIM29, ERLN, TREX1, SERTM2, KIF7, GABRA2, NIPSNAP2, SDHA, UBA7, SLC35A2, C2orf66, CST3, ASXL3, ADGRF5, FAM171B,
NFIX, SH3PXD2A, MAEL, F8A2, ZBTB4, GRINA, ABHD4, GNAI1, FAM216B, TBL1X, TOM1, TNFRSF21, VAT1, SHANK1, GPC3, SSX1, PRKCH, OLFM2, TMEM41B, RHOBTB3, PCDHGB6, HCFC2, CACNA1C, TLL2, UXS1,
SHISA3, TMEM255A, ZNF629, FAM174A, CCDC82, CACNA1G, SHISA5, DAG1, SLC9A1, ID2, TM2D1, CENPV, TAC1, PCDHA12, FYRD1, C1QTNF5, CMKLR2, MRGPRF, FAM131B, RERGL, TENM4, UBTD2, LRRC43, KDM5C, GUCY2F,
RAB22A, TENM2, LMTK1, CYB5D2, TCEAL4, SUMO2, PLEKHH3, TUBA1A, NDNF, SPEG, CRAT, PLXDC2, SVEP1, PHLPP2, EPS8, TLE2, EVC, EPHA5, MRAP2, ADGRL2, KCTD3, SGCD, CDH6, KCNV1, ADISSP,
CHST9, PDZD8, EEIG1, TNFRSF14, ABLIM1, ZNF853, SERTAD2, CRISPLD1, SLC48A1, GCNT4, NEK11, ARSH, GAL3ST3, RRAGC, THSD1, PARD3B, SERF1B, ZNF432, PNKD, GPD1, RAB9A, TMED10, LYZ, SLC47A1, CD4,
ALKBH3, B9D1, C1QTNF3, DDAH2, HMCES, AFF3, TTC7A, CALHM5, PIR, CD44, AJAP1, MTSS2, ATG9A, NRSN2, PI4KB, TMPRSS7, CPNE1, FAM91A1, FAM149A, MAN1A1, SAMD8, AMOTL1, NKAIN2, CCDC102A, AREG,
TTC8, DHX34, CHD6, GPR55, MYO16, EID2, VSTM4, ISL1, GMNN, SELENON, KCND1, PURA, THBS2, GINM1, ZNF37A, ROBO2, LDB2, ZNF658, HPCAL1, GSG1L, POC1B-GALNT4, RNF24, DSE, SCARA3, PLCB1,
DRC11, ARHGEF4, GSG1, FDX1, FOXP2, CMTM8, DIPK2A, LRRC2, SEC14L6, TNNT2, CHD8, DENND2C, TSLIG3C, LIX1L, OGFRL1, ZNF710, TSPYL2
